GPR111 knockdown 96h HCC515
Homo sapiens, Enrichr library L1000 Kinase and GPCR Perturbations

Set type: genes differentially expressed after knockdown, knockout, mutation or overexpression of the named gene
Resource: https://clue.io/

Up-regulated or higher (300):
TSFM, C11ORF48, PCDHA3, TAS2R7, RAB40C, CTNS, KLHL35, SLC5A12, SCARB1, OSR2, IGLV6-57, ENOX2, ABCB6, HDAC11, SVIL, SLC19A3, CERS6, NAALAD2, NGFR, MED27, LYN, SLC44A1, BEND5, TLE6, RPL26,
LRRC1, CNTLN, FAAH, MRTFA, MNMIP1, PDX1, GNAZ, RNF32, CMA1, BMP1, OGFOD3, LOC100506162, PRKCB, PRSS23, AOAH, CPLX2, SEC61A2, AFM, AMFR, MYH15, SMAD2, CCDC88C, CEBPZ, MAGEB4, FAR2,
PPID, PNPLA2, RGS12, ELP6, WDR5B, MRPL33, FOXO3, VHL, C22orf46P, SPATA2, TTC38, UBE2C, MRPL44, TCP1, ARMCX5, PTPN21, RNLS, RAB11FIP1, CNN2, ZKSCAN5, LANCL2, GLP2R, TSR3, TUT1, KIF5A,
GPATCH8, TXLNG, SLC49A3, ZNF571, FOXN1, PDZRN4, CRY2, SAMD14, PHAF1, TFAM, L3MBTL1, SPATA31F2P, ATP6AP2, LTF, GLRX2, UQCRFS1, MSH4, DZANK1, PLSCR3, OR3A2, GATA3, ITGAL, S1PR1, IGL, AP5S1,
SCAND1, CYP2C9, NUDT13, PALLD, RASAL2, LOC100507397, ARFGAP1, SLC25A14, DCLK2, ZNF493, ZNF174, RNASE3, B4GALNT1, KCNJ13, COL4A4, SAP30L, GNL3LP1, EP300, NRF1, NOP53, SREK1, PTP4A1, TAT, LOC1720, TNFAIP1,
TBC1D30, STK32B, MNT, MTMR14, LARP1, LINC02249, LSM12, DUX4L8, TESMIN, PNLIP, POU4F3, PSME2, ZNF200, SLC12A1, PKD2L1, PIP5K1C, WHR1, GPR25, UBAP2L, TG, ACTR5, UBTF, PITPNA, SHISAL1, CUX1,
HTR7, TBX2, FBXO24, ADTRP, CDKN1A, SESN1, SUGP1, C1R, RHOA, LOC400084, IBA57, LYRM2, ZFP64, INPP4B, GPR32, RREB1, BLZF1, LECT2, EFCAB6, CPS1, RRP12, ABCC8, CD79B, F7, XAB2,
HGS, NOP14-AS1, DHRS7, NME5, LMF1, PTPN6, GRHPR, EPHA3, GNB1L, CCDC22, PYGO1, HOXB13, GOLGA2P5, PHF20, SERPINA4, KRT19P2, PRKCD, GCKR, RAC3, SOCS3, ARNT, MRPS18C, NPR3, EWSR1, KLHL9,
RCE1, MOCS3, PGK2, PRELP, CRACDL, LOC399904, PRKAA2, RCL1, IL17RC, AMELY, STK25, CST6, SIAH1, OR2B2, ZDHHC3, TNFRSF14, ABCB7, EIF4ENIF1, USP4, ANAPC10, EAPP, MRGBP, IGHA1, NAGPA, OGN,
MKRN3, NPFF, GAGE1, ZNF574, PLIN3, TMEM238L, SEMA6C, HOXA10, KATNA1, ZZZ3, TPSG1, CLDN5, COQ2, CYP51A1, SEPTIN6, ARSA, TBXA2R, PIP4K2C, ALG8, CRYBG2, ZFP37, TNXB, LIPA, SLC15A3, PLA2G2D,
NUP153, GFOD3P, AAR2, ASMT, AMOT, HABP4, SLC7A6, ABCA5, KLK15, DOCK3, RNF139, OGG1, ARFGEF2, CCR6, LRRC3, PDE4D, SIRT1, CT55, CDC42EP2, KRT24, RBMS2, HUNK, ZNF35, HYDIN, GAPDHS,
MRPL58, RAP2C, GRB10, HECTD4, CLDN16, UMOD, NDUFS6, KRTAP4-7, NRDE2, SMIM2, B3GNT2, NOP14, MACROH2A1, PAK2, YAF2, MSRA, PDE3A, TRIM37, HAAO, DDC, ZNF467, SMARCC2, FAM204A, REG1CP, HMCES

Down-regulated or lower (300):
BTBD18, FGF16, H3-3B, C3orf36, NMT1, TMEM123, FKBP15, OPA1, EIF2B3, ALX4, MR1, RPL30, P3H2, SP4, CHRM4, CCDC33, PTCRA, LRRC36, UFL1, ENTPD5, OR2S2, MAP3K19, TMED10, GRM7, SAP130,
GDF15, SLC13A4, SLC4A4, ARHGDIB, COX10, CAND1, CENPM, SLC35F6, NPHP1, BAIAP2L2, IL25, CXCR1, UCP1, ZNF654, DMP1, PRKAA1, B3GALT1, KCNH4, NPR1, PRPH2, AKAP6, PPIB, LINC00652, SORCS3, CLPP,
PHF24, TMEM160, USP29, TECPR2, ADGB, TACR2, SFT2D2, ARB2A, FHL3, PACRG, KIF1C, ARHGAP1, AGER, PLEKHB2, APOBEC3G, NFATC1, DHODH, POLR1B, CWH43, SLC19A4P, AP4E1, SLC25A4, SRSF6, LMTK2, CIITA,
GNPAT, EPO, LOC57399, IGHG1, LHFPL2, DRD2, SPTLC1, E2F1, RFPL3, DOCK9, LARP4B, RLBP1, ABI2, KIAA1654, NR2E1, SDHAF3, TNR, SSRP1, LLPH, SSTR4, THBS4, CRCP, FCAR, CDC27, DDR2,
HPSE, MYL10, SRPX2, ASH1L, HPSE2, CAPN9, RAD51B, TLE1, ATF7, OR12D3, IFNA21, CRYM, TSPY1, DNAH2, CDCA8, ADM2, NCOR2, COX11, BRIP1, APOBEC2, ADPGK, CEACAM21, CLEC4E, RHBDF2, OR1A1,
HCG4B, RORC, THOC1, ARMC6, PSG11, HDAC9, DAZAP1, SCN3B, SPRY2, LILRA5, ERICH1, FLJ11292, ROM1, FASLG, CRYBA4, ACSM1, DOP1A, EFCAB11, YIF1B, TMEM63A, NAA11, PSMC1, ZC3H7B, VPS41, DPY19L1P1,
MOGAT2, KYAT1, GSN-AS1, SPTB, MAP3K10, SPATA6L, ADGRG3, PHLPP2, AMPD3, ADGRE3, TNPO2, DUSP13B, SLC5A2, KIR2DL1, TLL2, HRK, SHC1, PPEF2, NDUFA9, EPHA5, SEC62, SMOX, CD63, ATP1A1, HECW1,
TUB, OVOL1, ARHGEF15, TTLL3, PHLDB1, ITPKB, CNGA3, NOS1, RAD54L2, VPS13D, TEX13A, ISOC2, PCDHB1, KAT7, AKIRIN2-AS1, RAD17, AZGP1P1, CASR, RFPL3S, QPCTL, DBT, HAMP, COA1, ZNF695, NIF3L1,
FHIT, PCDHGA9, COPS7A, PRRG3, GPR3, FBXO5, LOC100505870, PRRC2C, ADAM5, GABRA4, SEMA5A, ARMC7, RNF19A, CWF19L1, TRIP11, MRC2, GRIN2B, DMC1, TNFRSF12A, CUEDC1, NUDT7, MMUT, C3, RPS6KA6, MTMR10,
HAS2, OCA2, SCAND2P, TESPA1, YIPF5, STXBP6, ARSJ, ZNF460, HJURP, MAL, TNMD, NSUN7, DUSP21, OR5I1, FNDC3A, ENOPH1, DDX47, ARHGAP24, ZNF550, PRY, MORC3, BCL3, UQCRC2, KIR2DL4, DRICH1,
SCN11A, GPX5, CACNG5, CLEC5A, BAIAP3, SLITRK3, COPS4, CHRM5, KLHL22, RHO, NABP2, IFT81, SCFD1, H4C8, TRIM10, PSG9, MPHOSPH10, FRYL, CADPS, EPB41, GYPB, PLAUR, VWA1, ZNF250, SIGLEC7,
DYNC1I1, FOXN3-AS2, PSG6, DLX6, PI15, SND1, CCDC82, RUNX1-IT1, PGCKA1, ADAM29, SMC2, H2BC3, POLG, HNRNPDL, MUC3B, KCNE1, ABCB8, C13ORF41, TMOD1, NRP2, ASIP, DNMT3L, STEAP3, MCCC1, GYS2
